Screen: Cell-essential genes in D425 Med
Species: Homo sapiens
Database: BioGRID ORCS
Cells: D425 Med (Medulloblastoma Cell Line)
Setup: Timecourse, 21 Days
Phenotype: cell proliferation
Library: Avana (CRISPRn, knockout, Cas9)
Format: Pool, negative selection
Genes scored: 17673
Analysis: CERES
Hit criterion: Score.1 (Dependency score) > 0.35 AND Score.2 (FDR) < 0.2
Study: Bandopadhayay P (2019), PMID 31160565

Hits (2233):
SRSF3, YARS1, SAE1, RPL27, RPL11, PABPN1, DONSON, SF3B4, SS18L2, NIP7, RRM1, POLR3A, RPA1, POLR2J, WEE1, WDR82, TXNL4A, TIMELESS, THAP1, TBC1D3C, SYS1, SNRPE, SNRPD1, SARS1, RUVBL1,
RRM2, RPS29, RPS20, RPS11, RPL4, RPL37, RPL12, RNPC3, RBM8A, RAN, PSMB6, PSMB3, PSMA6, PSMA3, PRPF8, PRPF19, PRELID1, POP5, POLR2L, POLR1C, POLE2, PCNA, PAFAH1B1, NCBP2, LSM2,
LRR1, KIF11, RACK1, GEMIN5, FAU, ETF1, EIF4A1, EIF2S1, EEF2, DBR1, COPB1, CHAF1B, CDK1, CDCA8, CDC45, AIRIM, BUB3, ATP6V1B2, ANKLE2, AARS1, OSGEP, GINS2, PELP1, RPP21, PSMD14,
DDX47, NEDD1, VCP, WDR43, RPL32, CDC123, PSMB4, SUPT5H, MAD2L2, MTOR, DYNC1H1, UTP4, TOMM40, SNRPF, DAD1, INTS3, TMED7, COPA, PELO, ELP1, PRPF31, LUC7L3, HSPA9, ATP6V0C, RPL23,
TRIAP1, SF1, HAUS1, ZBTB11, PSMA1, TRMT112, TBC1D3H, BRF2, GUK1, EMC3, SNRNP70, TAF6, CCT3, ZPR1, TSR1, POLR2A, XAB2, CPSF4, SRSF7, DTYMK, TARS1, DDB1, VPS25, COPG1, FARSB,
CDC27, NAA50, TAMM41, WDR18, ELP5, SNRPA1, HDAC3, DHX33, TINF2, CDK7, POLR2I, ALG2, PSMA7, POLR3K, RPL24, YRDC, URB1, RPL10A, BUD31, CDC23, NEDD8, RAD9A, SEPHS2, CNOT3, GGPS1,
MED11, ESPL1, TUBGCP2, SNRNP200, RNGTT, ATP6V1F, PSMD7, FAM86B1, RBM25, PFDN2, TXN, KTI12, DDX49, H3C15, INTS11, RPS16, SPC25, SFPQ, CLTC, SRSF2, SF3A1, TRRAP, RPA2, NACA, NCAPG,
SNRPG, SNRPD2, WDR55, RPAIN, TRAPPC8, ERH, TOP2A, NUDT21, DPAGT1, CDC20, RUVBL2, NDC80, ANAPC11, ATP6V1A, UTP15, WDR75, RPL9, SEPSECS, RPS24, RPN1, CDC16, MARS1, CSTF1, WARS1, SF3B3,
ATP2A2, EXOSC8, GPN2, MED30, PSMG4, SPC24, CDC7, TTC27, RPL8, EIF2B2, RPS8, TMED2, ELP6, SDE2, CCT5, RRS1, DNAJC17, CRCP, PSMA5, CTPS1, DNAJC9, CTCF, DYNLRB1, NUP133, HARS1,
THOC7, BUB1B, WBP11, SMU1, RPL19, RFC2, SPOUT1, ORC6, POLR2B, SNAPC1, PDRG1, RPS9, SNW1, POLD1, ANAPC2, FMC1-LUC7L2, RSL24D1, POLR3B, MIS18A, METTL16, CENPW, TOMM22, UBE2N, HYOU1, PDCD11,
RPLP2, NUS1, TAF8, RPS25, RPL6, SSRP1, DDX41, GTF2B, RPL14, EIF3A, NFS1, BIRC5, NUP43, EIF3G, CDC5L, POLR3H, MNAT1, AFG2B, CENPK, TCP1, YARS2, RPS6, RFC3, TRAPPC1, XRCC6,
KPNB1, SNRPB, PRPF38B, COPS5, MYC, SCFD1, MED8, RMP64, DTL, HNRNPK, AURKB, CCT4, PWP2, MCM2, CDK6, COPB2, NOC3L, PHF5A, HSPD1, POLE, SMG1, NUP85, PPP1R15B, NVL, MAK16,
BCL2L1, CSNK2B, CPSF2, RPS15A, NOL10, ELOB, RBM22, TRAPPC3, WDR5, MTBP, MASTL, GINS1, DUT, SBDS, ZMAT2, SNAPC5, TIMM10, LSM3, EP400, GTF2H4, COPS6, RGPD6, SOD1, PDCD2, POLR2E,
HSPE1, ZNHIT2, EIF1AD, RAD21, TUT1, GPN1, MIS18BP1, CLNS1A, PSMB5, PMPCA, SNAPC3, PSMB2, MFAP1, SRSF11, UBL5, DDX56, HAUS5, SMN2, SAP30BP, KANSL3, BUD23, RACGAP1, ARMC7, DHX8, POLR2C,
TNPO3, NOP16, RTCB, LRP8, INTS5, EIF3B, SF3B2, COPE, ECT2, HEATR1, MCM7, PMPCB, SF3B5, SDHD, CHMP4B, ECD, NOP2, ROMO1, ARIH1, RPS3, DHX37, EIF3I, COG3, TRAPPC4, PMF1,
NARS1, XRN2, DHX15, RPL18, ARCN1, RPL7, POLR2D, ACTL6A, SNAPC2, PRMT1, DMAP1, RPA3, PSMA2, IPO9, LYRM4, SRP54, CCNH, PUF60, NOL9, WDR12, PPWD1, POLR1A, TAF1C, PLK1, H2BC4,
TUBB, GMPS, FBL, MVK, MRPL4, CIAO1, TRNT1, TTI1, PAXBP1, DDX55, CDK9, HAUS6, ELL, MCM5, PCF11, SMC4, UBE2M, YKT6, DYNC1I2, TAF5, WDR7, CDAN1, EIF3CL, TOE1, RPL37A,
RPL27A, RPLP0, RRP12, GNL2, PSMD1, PABPC1, PCBP2, H2BC11, NRDE2, SEC61A1, PSMA4, COPS8, SMG6, LSM8, RPS2, RPSA, IK, POLD3, GRPEL1, KIF23, FNTB, RPS27A, TOMM20, ARL2, ALDOA,
CINP, SSU72, RPL23A, EIF3M, RPP40, GET3, LSG1, DDX24, MTREX, CHAF1A, RABGGTB, RPP14, PTBP1, HIRA, DDX42, RPS12, CKAP5, MED6, PAK1IP1, CHERP, SNRPC, CIAO3, NELFB, PRPF4, UBTF,
MYBL2, EEF1B2, BYSL, SEH1L, SF3A2, THOC5, RPL31, VPS13D, EIF3D, MRPL21, NUP93, RABGGTA, RAE1, PGD, PRPF38A, DDX23, SMARCB1, MDN1, RPS28, PRMT5, SMG5, BDP1, ALG11, PDAP1, ACTR6,
VMA22, PRPF3, DDX54, PKM, PFDN1, NOP10, NUP88, IARS2, DDX10, XPO1, SUPV3L1, KRABD5, NDOR1, SYF2, H2BC13, IMP4, CHMP6, EPRS1, CWC22, SART1, RBM39, UTP20, TRAPPC11, DHDDS, ATP6V1E1,
THOC1, TBCB, ZMAT5, KARS1, ISCU, PPA1, INTS7, SNRNP25, PTPA, UFD1, NUP205, SEC13, SHQ1, CLP1, RCC1, DPH3, RNMT, ATP6V0B, MMS22L, GTF2E1, OR4F4, EIF3F, PSMC3, TICRR, SRBD1,
MCM4, SMC2, XPO5, NUDT4, RPL7A, SBNO1, SRF, SMC3, CPSF1, RBM48, CAPZB, RPS19, COG2, URM1, BCLAF1, PRPF6, RIC1, PPP4C, PIK3C3, IMP3, RPS17, RPL13, NMD3, BRIX1, GTF2A2,
SF3A3, EIF5, KANSL2, USP5, ACTR10, CENPN, HNRNPC, RPL15, NCBP1, NOL6, CHMP2A, RBM17, CDT1, IFITM3, POLR1F, NOP58, GTF3A, RPE, AURKA, VHL, MAU2, SLC39A7, TPX2, PAM16, H3C13,
RPL18A, SLC7A6OS, U2AF1, AQR, HMGCR, PSMD6, CDK8, PSTK, TAF7, SPCS2, NSMCE3, ILF3, UBR5, NUF2, ADSL, PRIM1, TPI1, NIFK, CCNB1, POLR2G, QARS1, RAD17, DHPS, ERCC2, MARS2,
CENATAC, CENPA, EXOC4, SETD1A, CCT2, RPL17, NSF, VIRMA, BCAR1, CHORDC1, EIF2B3, OIP5, PAF1, LSM7, SENP6, PRELID3B, CACTIN, TTC4, POLR2H, NSA2, PPP1R10, KMT2D, SAP18, RPL5, INCENP,
EFL1, DHX36, MRPS21, RFT1, SACM1L, RRN3, BRF1, WDHD1, XRCC3, WDR77, CDC6, TUBGCP5, TICAM2, SRP14, ELOA3BP, CUL2, CSE1L, CTNNBL1, NOB1, PHAX, NAPG, ILF2, BRD4, MRPS23, LONP1,
PPIL1, CEP131, CPSF3, PGS1, CCNA2, GAPDH, MED26, UNC50, INTS4, KRI1, EFTUD2, PLK4, NUDC, PYM1, PPP1R8, TYMS, GSPT1, YJU2, POLA2, HNRNPM, TOP3A, CFAP298, SMNDC1, GPN3, ACIN1,
CTU2, KIF18A, SKP2, NAA15, CDIPT, MOCS3, PRC1, ELP3, VPS41, USP7, CHD4, LETM1, PCID2, DCTN5, TOPBP1, EIF3E, RPS18, MAGOH, EIF3H, NUP214, INTS9, COG1, TTI2, KRR1, TARDBP,
CMTR1, GNB1L, RPS13, SNU13, ELAC2, EIF4G1, SNRNP27, DHFR, EEF1A1, NUP54, WDR74, SLU7, RRP7A, TBCA, RPL36, OSTC, TUBG1, HARS2, MED17, RPF1, UROD, SRP19, UTP3, NAE1, RFC5,
CRNKL1, H2AZ1, TEDC1, COG7, RPS3A, BMS1, NOP56, BORA, RPL3, RPL35, NAPA, MRPL43, PSMD4, ACTR8, PSMD13, SYMPK, LCE1C, FBXO5, EXOSC5, TONSL, USP36, RBBP4, EWSR1, IARS1, CCND3,
UQCRH, PHB1, TMED10, VARS1, CMPK1, COX7C, COPS3, GNL3, UMPS, EIF4G2, AKIRIN1, ANKRD20A2P, PTPN23, NOTCH2NLA, U2AF2, ATP6V1H, RSL1D1, ARGFX, FOXD4, 729574, ZNF207, IPO11, GBF1, H2BC14, AHCYL1,
ENO1, EXOSC6, HLA-C, THG1L, POLR2K, SCAP, ZW10, SNAP23, SASS6, SUPT6H, GMPPB, GTPBP4, GPX4, CBLL1, ICE1, YEATS2, ABCF1, POLR3F, MED7, POLR1E, YBX1, ZNF676, NPIPA1, MRPL49, EXOC8,
NHP2, CSNK1A1, EIF1, PPP6C, SNRNP35, AAMP, TMEM258, UQCRFS1, MAT2A, NFYC, TUBGCP4, PPP1R7, ANAPC4, NOC4L, PPIL4, NUBP1, ATL2, RTTN, RPP30, MRPS16, RPLP1, GTF2A1, PFN1, VPS45, GEMIN6,
XRCC5, NMT1, UBA2, AQP7, STRIP1, MCMBP, CDC37, EIF5A, H2AC20, POLR2F, EIF4B, KRTAP5-7, HNRNPH1, CARS1, H2AX, NUP98, PSMG3, MRPS11, PTAR1, PSMC1, CCT6A, UPF1, SUGP1, CHCHD4, NUP155,
WDR1, COPZ1, DBF4, CIAO2B, SNRNP40, ST20-MTHFS, TUBE1, FEN1, DDX51, NPLOC4, TEN1, DDX11, ATP1A1, ZBTB7A, ZFC3H1, NRF1, MRPL53, RTF2, PWP1, TANGO6, WDR3, CEP43, EIF2B5, VMA12, GTF3C6,
MSTO1, ATRIP, SRRM1, YY1, CCAR1, RBM28, ATF4, RIOK1, ATP5MF, GLE1, MED1, AHCTF1, SF3B1, HJURP, IPO13, CSTF3, POTEG, EIF2B1, EPC2, TTC1, ATR, METTL14, PREB, GINS3, HEMK2,
VRK1, RCL1, ZNG1C, NDE1, PRKRA, ANAPC5, PPP1R2, EXOSC2, HINFP, RGP1, PTPMT1, COX15, ZC3H8, SRP72, GGTLC2, H3-3A, NOPCHAP1, MED10, TFDP1, HNRNPU, PHF12, GFER, CCDC174, DENR, THOC3,
MRPL15, TMA16, MED22, RPTOR, NRBP1, SCYL1, EMC1, SP2, FURIN, MRPL12, PES1, SRSF6, YPEL5, EED, CUL1, ANAPC1, BANP, HAUS4, RAD51D, DDX18, PSMC5, OR11H1, RBM19, PARS2, CDC42,
RPS15, DCTN6, PFDN6, IER3IP1, UFM1, RBM14, RAB6A, MEPCE, MRTO4, JAZF1, SEM1, HSPA5, CUL3, PAGR1, METTL3, RABIF, SEC62, PI4KB, PSMC6, EIF6, CNIH4, MICOS10, SNRPD3, ATP6V1G1, GPI,
SKIC8, SUPT16H, CDK2, RNF168, TAF10, PYROXD1, POP1, SLC35B1, RPAP1, DICER1, CRLS1, RUMY2, NCAPG2, RPL38, MPHOSPH10, RPL7L1, MYBBP1A, VPS54, TBCC, TRAPPC5, KIN, DDOST, CRIPTO, DNAJC11, CHEK1,
PKMYT1, LTO1, URI1, EMC7, CCT8, DNAJC8, NAA35, H2BC6, SEC61B, TERF1, NBAS, BOP1, NDC1, WDR24, PLRG1, PSMD3, SIVA1, KAT8, MAPKAP1, TBCE, SKP1, CENPT, GPS1, VPS51, SUMO2,
ZNHIT6, EMC6, PEDS1-UBE2V1, PPAN, SRFBP1, ISY1, ZNG1B, UBA5, RPL36AL, EXOSC10, CNOT2, POLR3E, NUDCD3, PNPT1, DOLK, IPO7, CTDP1, C17orf58, COA7, ZNF816-ZNF321P, SNUPN, TPR, ZNHIT3, MRPL41, RBBP5,
LRPPRC, EBNA1BP2, TFAM, U2SURP, HUS1, STRAP, RSRC2, WDR25, DCLRE1B, ZNF559, RPL26, FDPS, RMI1, METTL1, ABCE1, TIMM23, RPF2, EXOC3, CCDC59, MED20, RAD51, HAMP, KRTAP4-2, AGAP6, LRRC37A3,
MTRNR2L8, MCM3, UPF2, ITGA4, INTS14, UBE2I, VPS33A, ESF1, EIF4E, DLGAP5, AKIRIN2, GSTT2B, VPS35, COX17, FAM133B, DRG1, ADSS2, EIF4A3, E2F1, NXF1, RPL13A, MTPAP, E4F1, AGPAT1, TPT1,
RBBP8, TAF1B, RNF4, ALG14, AFG2A, EXOSC4, IGF1R, RPL28, PDCD6IP, NELFA, SLC2A1, RARS2, NDUFAF8, MKRN1, EEFSEC, PFAS, TGS1, GINS4, PMVK, XRCC2, CCNC, MST1, ZNF492, CDC73, RTRAF,
RPN2, DNLZ, PPP2R3C, NDUFS5, OTOP1, TARS2, DNAAF10, KRT17, RBM33, PSMB7, USPL1, ATP5F1B, RIOK2, NOP53, MCM3AP, ALYREF, HS6ST1, CLSPN, PSMC2, ALG1, BRCA2, ALDH18A1, TLN1, NDUFAB1, MCM6,
GRWD1, AHCY, ZNF830, DNAJA3, UCHL5, SRRT, MED29, EEF1G, TRPM7, ZNF574, KLC2, FAM25G, DDX27, ALG1L1P, EAPP, GTF2H1, NOL12, CYC1, TERF2, TACC3, RCOR1, RPS23, EARS2, LSM4, PNKP,
DERL2, NUP107, PPRC1, ACTR2, AFG3L2, GET1, TBL3, DARS1, SNIP1, ZMYND8, FCF1, PPP4R2, DNM2, MRPL36, PPIH, SEC16A, RBM42, AP1G1, LYPD2, SON, MRPL27, LENG8, REV3L, MED19, TFIP11,
NAT10, TUBGCP3, UBAP1, UBA3, MRPL14, KRTAP4-7, EXOSC3, DSN1, POLR3C, MRPS22, TSFM, UBE2L3, UBE4B, GCN1, TIMM13, NEUROD1, RPL34, TIMM9, MRPS5, APC, TEDC2, NCAPH, SNAPC4, TMSB10, ISG20L2,
MZF1, CCDC86, CHMP1A, CDCA5, GTF2E2, CCNK, TAF6L, ZFP69B, RRP15, WNK1, TTK, SPATA31A6, NR2C2AP, STON1-GTF2A1L, CAMLG, RFFL, CLASRP, RBAK-RBAKDN, TM9SF2, ARFRP1, ADAT2, NOM1, KEAP1, RNPS1, LSM6,
COG4, NAA25, GPX2, MRPL34, THAP12, NPM3, ZNF253, INTS1, SSBP3, KNTC1, NUTF2, NBPF3, DDX46, INTS13, MLST8, FGFR1OP2, STX5, LAMTOR4, MRPL10, DHX9, TSEN54, MRPL18, HMGN2, YAE1, CTR9,
TMX2, COX6C, RNF40, MRPL22, ATP6V1C1, CNOT9, NFYB, YJU2B, CFDP1, NLE1, C9orf78, ATP5MC1, LCN10, RANGAP1, TIGD1, KLF7, XYLT2, NFKBIE, LINC03124, NOL8, ERAL1, NOP14, SRSF1, TWF1, INS,
GOSR2, SPDYE2, NPM1, FAM120A2P, SGF29, SPICE1, SINHCAF, RBMXL1, TRMT5, CDK11A, SPDL1, EXOSC7, ARGLU1, SPCS3, NHLRC2, FERMT2, EP300, TFRC, WDR70, ANKRD11, CYCS, DDX6, FIP1L1, MRPL16, H2AC8,
MRPS24, PEF1, SDHA, KDSR, TIMM44, SGO1, PPTC7, TAF13, DHODH, CEP152, RPS5, RNF145, OGA, VMP1, WASHC3, TULP1, DNM1L, DENND4A, OR7A17, GAB2, HYPK, ORC1, VEZT, ATP5F1E, RAD1,
MRPS14, NAA20, POGZ, MIOS, PDE4DIP, HSCB, RPAP2, MRPS34, GLRX5, RFC4, SNF8, INO80, RAC3, ZCRB1, MVD, GOLGA8K, SDHC, GTF2I, PRRC2A, TSEN2, SOD2, DIS3, ANKRD17, BRD1, ZNF254,
CEP192, IFITM2, TMEM41B, POLR1H, UBE2D3, SEC63, NPB, NDUFA5, DDX59, POLR1B, OR4K1, PTMA, ANAPC13, SEPHS1, SMARCA4, COPS4, CIAPIN1, DCTN3, TRNAU1AP, PSMD2, NDUFB4, CHCHD1, RINT1, MFN2, TMED9,
ZWINT, RPIA, UBE3D, NIPBL, XTBD1, LTV1, SRPRA, WDR46, RPAP3, PSMG1, ZNF468, TFB2M, MRPS35, TIPIN, VPS18, RNF14, TUBA1B, INTS10, CLPS, MRPL55, DPF2, ESS2, IFNLR1, GARS1, ATP5ME,
GEMIN7, ZFP57, CDC40, RCC1L, DHX16, TNNT2, QRICH1, DYNLL1, FRG2, MXRA7, DCTN4, PI4KA, MBTPS1, SPTLC1, COX10, GTF2H2, PPIE, ZNF217, TFPT, MAIP1, CPT2, PPA2, GTF3C2, LURAP1, ANKRD36,
RRP1, METTL17, YTHDF2, HSP90B1, DDX21, MED4, TIMCC, TVP23C, CXXC1, WTAP, SLC7A5, FBLIM1, NASP, INTS15, AP2M1, LARS1, CPSF6, UFL1, RHOQ, RNASEH2A, FCGR1BP, SRPRB, TUBGCP6, LPA, MRPL57,
PPP6R3, CHCHD2, RPS27, TRIM49C, PPY, MRPL28, SOX10, CDC26, H4C12, PTCD3, NOL7, CWF19L2, NUCLEOLIN, DPH2, TBC1D3B, SNRNP48, TSEN34, NCAPD2, MRPL3, THAP11, TP53RK, PRODH, NUP62, HMGCS1, CCNL1,
ISCA2, RPL41, OR2T29, SLC25A3, SETD2, ARL4D, EMC4, CASZ1, ORC3, HMGA1, PCED1B, USE1, FOXL2, UCK1, PPIA, UBE2Z, NDUFA11, KRT10, YJEFN3, RPS21, OR4F21, POU5F1B, CEBPZ, ATP1B3, TSC22D2,
ECHDC2, NOP9, FANCF, EIF2B4, TGIF2-RAB5IF, ZBTB35, CHMP7, TSG101, IRS1, H2BC18, PGAM1, TBCD, FOXD4L6, KATNB1, SF3B6, VARS2, OLFML3, LRRC37B, PABIR1, NDUFA9, KCNG1, NXT1, NBPF11, CPNE7, ZC3H18,
SLC25A26, MANF, ATP5F1D, FOXD3, MARCHF5, TRMT61A, RICTOR, EXT2, HNRNPL, MSI1, NDUFA2, PRODH2, SLC44A3, CENPE, NPEPPS, FBXO3, MYH9, MED28, SPATA31A5, MRPL38, RRAGA, COG6, FNTA, TADA1, PSME1,
PHB2, PLEKHN1, SIN3A, IPPK, KCTD10, UBR4, RPS14, RPS7, RAD51C, RAB18, LAMTOR2, SLC25A10, COP1, ATP6V1D, CDKAL1, MARCKS, WDR73, MAX, MTRFR, SEC61G, JTB, MED9, BANF1, NCKAP1, XRN1,
CAP1, TSLIG3B, CFL1, PRKRIP1, URB2, KCNJ4, CHTF8, DDX19A, PLD4, DPH6, TASP1, ZC3H11A, STX18, TSSK4, TUBB8, JMY, VAPA, FPGT-TNNI3K, PTK2, SPRTN, ZNF407, ZNF317, UTP18, TMEM143, EXOC7,
ICMT, NUP160, ZDHHC22, E2F3, PCDHA4, FDXR, THOC6, RBBP6, SMARCC1, COQ4, LARS2, HLA-B, RBIS, PLA2G10, HNRNPCL1, KIF14, MTRNR2L1, CR1L, H2AC13, UBFD1, MRPL39, MRPS6, KLHL11, SCAF4, TM7SF2,
GRB2, TAF1A, TTC22, SUDS3, ASS1, DNAJC19, GALP, PRORP, SMG7, METAP2, NBPF15, PPARGC1B, DFFB, TCERG1, KNL1, EIF2S2, CHRND, PSMC4, COX6A1, GTF2F2, TLCD1, KRT6A, PIGM, CTXN1, RALA,
SURF6, NCAPD3, OGFR, BUB1, COASY, DPH1, OSBP, AP1M1, DYRK1A, PPIAL4D, FNBP4, PKDREJ, KCNC1, GLMN, MYBPHL, ANKS6, TMEM240, KRT8, GOLGA6L1, TWNK, YEATS4, SYNPO2L, PRP4K, DPY19L2, PSAT1,
NCAPH2, DNAJA1, SRP9, E2F6, CEP85, MRPL51, PIK3R2, CEP135, HSD17B12, FLT3LG, ZNF283, MYG1, EXOC5, MRPS27, RRP36, PRDX6, HNRNPA0, CENPP, YWHAZ, MTG1, CNP, SUPT4H1, MRPS10, KBTBD2, AK6,
GTF3C1, CRKL, MINDY2, HGS, DCTN2, ASPM, CHTOP, KRTAP9-4, TUBA3D, C1orf74, SLC38A10, RHOF, PSME2, CEACAM6, STAT5A, RAB13, TADA2B, SCO1, ZNF174, TIMM22, VPS72, PFDN4, CRYGB, GEMIN4, COX5B,
STARD7, SDHB, TRIP12, VPS29, CD2BP2, SMARCE1, ARMH3, PTDSS1, ZNF622, MRPS25, TOP1, CDC42SE1, ARF4, MIS12, ACTR1A, SHISAL2B, CLCC1, PALB2, NUP35, MARCKSL1, MED18, PDPK1, NFATC2IP, ARHGEF7, SLX9,
USH1G, C8G, EPOP, SPRING1, PAQR5, SFSWAP, RNF20, ELOC, CAD, CCDC182, INTS2, PET117, ACTR5, ACE, HCRTR1, LCN6, ZNF763, SLC16A5, NUFIP1, HNRNPR, RDM1, MTCH1, ACTR3C, PPAT, GNPNAT1,
LIN28B, PRAMEF5, CCDC137, TROAP, SLC35E2A, LIN52, ICAM5, OR2T5, USP17L12, ZNF236, PARD3, TKT, OVCA2, MINDY1, BRCA1, PPP1CB, MEX3A, ATP5PO, AGAP5, SRRM2, MAPRE1, TELO2, DEXI, MRPL33, TCOF1,
PDCD6, ACO2, DDX20, MOG, TUBA1A, ODAD1, IFRD2, CD58, SEPTIN9, KCNH6, IGFALS, BCAS3, RPS19BP1, IL24, RBSN, NT5C, EXOC1, TIPRL, GSDMA, BARD1, UBE2Q2P16, ADNP, CIP2A, MGAT1, COG5,
SEMA6B, CLK2, NEK6, TAF5L, HAUS8, TNFRSF8, COA6, SRSF10, SLC35D1, AKR7A3, ATP5F1C, DPEP3, GABPB2, NAF1, ARF6, NR2C2, SLC29A3, DNM1, PIK3R4, CHMP5, NUMA1, PSMG2, PSMB1, UBQLN4, ATIC,
LCN1, TNS2, ZGRF1, WDR26, MYO1H, MRPL1, DPM2, PEX26, TIMM29, FBXO21, STN1, RREB1, KAT5, TCTN1, AARS2, ATP6V0A2, NDUFA6, SLC3A2, GPR61, ASF1A, OSM, WDR83OS, SAXO1, NPAT, SRP68,
RAB11A, AQP2, PXN, ATP5MG, NUBP2, FAF2, CDCA3, PLEKHM1, SARS2, CLTB, RFPL4A, LSM10, VPS37C, VPS28, COX11, PSPC1, NSUN4, CUL7, GOLGA6B, FBN3, UPF3A, MRPL17, GLIPR1L1, METAP1, OR2A4,
SSBP1, TUBA1C, FXN, STIMATE-MUSTN1, SUGT1, BTAF1, C15orf40, ABCF2, COXFA4, DUSP22, TBC1D28, ZNF705A, OR1D2, WDR54, NSL1, POP7, RSPH10B2, UBIAD1, TEAD3, CPAMD8, PIM3, HNRNPA2B1, RASL10A, TULP2, KCMF1,
DDX1, PCGF6, P3H4, ADCY3, SAMD4A, MED21, EGLN2, PDZD7, UQCRB, ANGPTL6, UTP11, RHBDF1, CENPS-CORT, BSCL2, TADA3, MSI2, SLC4A7, METTL25B, PLGLB2, ZBTB17, TMA7, KIAA2013, IRS2, SLC26A8, SUOX,
TADA2A, CENPX, IFT57, MIX23, MAPK1IP1L, GPR179, RAP1A, SCNM1, C4A, WDR83, STIL, KLHDC8A, ECT2L, BSG, DAP3, GET4, RPUSD3, TEKT1, NMNAT1, LLPH, FAIM, KXD1, RHBDF2, HOXC10, ASB6,
REXO2, MMS19, PCBP1, SRRD, SNAP29, PARD6B, VTI1A, CNPY2, DARS2, PRAMEF6, PPP1R14B, CCDC106, SAFB, CENPH, REX1BD, UNC45A, SGPP1, ZSWIM7, TMEM115, COG8, FOXM1, HSF1, FH, PALM2AKAP2, RBX1,
LRP1, EFNA2, VPS16, PRR5-ARHGAP8, SCPEP1, PCYT1A, TGFBRAP1, MRPS12, CCDC30, UQCR10, SPMIP3, POP4, MRPS28, MRPL37, CIT, EML2-AS1, IQCC, PPHLN1, PSMD12, UTP25, MUS81, PPFIA4, EDC4, GTF2H2C, RITA1,
ATF1, RAB10, SRCAP, DPY30, MRPL13, C16orf86, EID2B, MAP3K11, GAR1, DDN, RBM4, GFM1, PIK3CD, TSSK3, MRPL24, PTCD1, HES7, MRPL9, CNN2, BCDIN3D, SERINC4, GDF11, FAM153B, SARNP, PSMD8,
ADAM30, MAST2, C19orf53, MGA, ZNF367, ICE2, GJC2, PTTG1, ARSI, VPS4A, MRPL32, MTRF1L, EAF1, RANBP2, MIMS1, WWTR1, HROB, POLD2, TMEM127, POLL, TMEM97, PROCA1, FLII, SCD, SMAD9,
ZKSCAN5, PHF2, TCF3, RHOA, DEPDC1, MOK, ERVW-1, RARS1, NGLY1, SETDB1, CA7, DRAP1, PRPF40A, NELFE, DAPK2, KRTAP4-3, IMPDH2, BRD8, IGF2BP3, NBR1, CD68, STX12, CELA1, PBRM1, EEF2KMT,
PCDHA13, UBE2S, TTC5, H2AC7, MYCBP, PARN, MRPS18A, P2RY12, NSMCE2, CCDC144A, SLC19A3, KCND3, ENC1, WAPL, GPAA1, ACSL3, SLC10A7, ARID4B, CCP110, FSAF1, EEIG2, MRPL50, FARS2, CEP55, CYP2A13,
NPIPB5, RAPGEFL1, AP2S1, USF2, OR4A47, LIN54, POLR3D, MAP3K3, PCM1, ARV1, WHAMM, FRG1, ARID3A, SLC35G6, ENPP7, RAX2, ARID3B, NOTO, NOLC1, SP5, TREM2, TMEM63A, C6orf15, KPNA6, USP14,
MAD2L1, MAPK14, MPND, ASH2L, DLG4, CDYL, DNTTIP2, STXBP1, GRSF1, HAUS3, TSLIG1, SLC35C1, RAC1, YIPF2, GPHRA, COPS2, PAPSS1, KANSL1, CCDC43, ANKHD1-EIF4EBP3, TLE3, MRPL20, AREL1, DPH5, TPH2,
CRB2, MDP1, COX5A, GATAD2A, FAF1, BAG2, SLC13A5, HOMER3
